# ABL1 knockdown 96h A375

Organism: Homo sapiens
Source: Enrichr library L1000 Kinase and GPCR Perturbations
Set type: genes differentially expressed after knockdown, knockout, mutation or overexpression of the named gene
Resource: https://clue.io/

Up-regulated or higher (300):
ACOXL, ADAM18, ADAMTS20, ADARB2, AGBL3, AGFG2, AGR2, AICDA, AIPL1, AIRIM, ANKMY1, ANKRD53, ANO2, ARL14, ATG14, ATP5MG, AVPR1A, AVPR1B, B3GALT1, B9D2, BAIAP2L2, BBS9, BPNT1, BRSK2, C22orf46P,
C5AR2, CADPS, CALCR, CARF, CASP10, CC2D1A, CCDC134, CCR7, CCT8L2, CDADC1, CDH8, CDKL3, CFAP44, CHRNA4, CHRNB4, CLDN8, CLK3, CMKLR1, CMKLR2, CNGB1, CNKSR2, CRELD1, CRHBP, CSNK1G1, CTAGE1,
CTLA4, CTSG, CYP2A7P1, CYP2U1, CZIB, DBF4B, DDR1-DT, DELEC1, DHX34, DLGAP1, DLGAP2, DLGAP4, DNAH6, DNAJB14, DNAJC28, DRD3, DRICH1, DSCR4, DTWD1, DUSP21, DYM, EBNA1BP2, EFCAB6, EFNB1, EGR1,
EIF4A2, EMC1, ENTREP2, EPHA5, ERCC5, ERN1, EXTL1, F2RL3, FASLG, FBXW10B, FCGR1A, FRMPD4, FSCN2, GABRA4, GARNL3, GBX1, GCK, GCM2, GJA9, GLRB, GNG7, GNRH1, GPR45, GPR75, GPR88,
GPX5, GRIA4, GRIK1, GRIN2C, GRK4, GRM1, GSTCD, H2BC3, H3-4, HCN4, HCRTR1, HESX1, HLA-DRB6, HTR7, HYDIN, IBSP, ID2, ID2B, IDUA, IFNA2, IFNW1, IL1R2, IMPG1, ITPKC, JPH3,
KCNJ14, KIF25-AS1, KIR2DS2, KIR3DL1, KLF17P1, KMT2D, LCOR, LILRB5, LMAN2, LOC100130741, LOC100287483, LOC155060, LOC441204, LRCH1, LRP2BP, LRRC3, LRRTM2, MAGEB3, MAGEB4, MAML3, MAP2K2, MAPK11, MAPK4, MAU2, MBD1,
MBTD1, MED14, MGAT5, MIP, MKRN3, MMP26, MROH9, MSH4, MSI1, MTNR1A, NBR2, NCLN, NCSTN, NEK11, NEU2, NEUROG3, NISCH, NOP14-AS1, NPVF, NR2E3, NRIP2, NUDT7, NUP54, OPRK1, OR2B6,
OR2F2, OR2H1, OR7A10, OR7C1, OR7E19P, OSBPL7, P2RX3, PBOV1, PCDH11X, PCDH11Y, PCDHA2, PCDHB17P, PCDHB3, PCDHGA11, PCYT1B, PDE12, PDE1C, PDGFA, PDZD7, PLA2R1, PLSCR2, PMS2P4, POFUT2, POLR2L, POU3F2,
POU3F4, PPIA, PPIAL4A, PQBP1, PRDM9, PRMT8, PRPF40A, PSORS1C1, PTCD1, PTPN1, PUS3, PWAR5, RAB3GAP1, RAB9BP1, RAD21L1, RALYL, RASAL2, RBBP6, RBKS, RECQL5, RFX3, RIC3, RNF17, RNLS, RPL19,
RPL35A, RPL37A, RPL7, RPS10, RPS6, RREB1, RS1, RXFP3, RXRB, SAFB2, SCIN, SCN8A, SEC63, SEPTIN4, SFRP5, SH3GL3, SIGLEC8, SIRT3, SLC16A7, SLC24A1, SLC25A30, SLC4A10, SLC9A2, SLC9A5, SLCO1A2,
SMG7-AS1, SNAPC3, SNX29, SPATA1, SPATA31C2, SPATA31F2P, SRD5A3, SSX7, STRN, STXBP5L, SUPT7L, TAPT1, TAS2R10, TAS2R14, TCFL5, TCP10L, TEDAR, TEX12, TFG, THPO, TLL1, TM2D1, TMUB2, TNKS, TNNC1,
TOB2, TOP3A, TOX4, TRBV10-2, TRMT9B, TRPM3, TTC21B, UBR2, USP27X, VENTXP1, VEZT, WRNIP1, WSCD2, ZFP2, ZFTRAF1, ZMAT5, ZNF157, ZNF221, ZNF337, ZNF355P, ZNF407, ZNF471, ZNF701, ZNF79, ZNF816

Down-regulated or lower (300):
ABL1, ACTN3, ACVR1B, ADAM12, AGFG1, AIFM1, AMELY, ANK1, ANKRD26, APAF1, APEH, APPL1, ARHGAP35, ART4, ASB7, ASIC4, AURKB, BAZ1B, BCAN, BCKDHB, BMP10, BMPR1B, BRCA1, BRS3, BUB1,
C1orf35, C2CD2L, CACNA1S, CACNG1, CAMSAP1, CASQ1, CATSPERG, CBR1, CCDC28B, CCDC9, CCL21, CCND3, CD101, CD28, CDC25A, CDC25C, CDC42EP2, CDC6, CDR2, CEACAM3, CEBPA, CENPA, CENPM, CEP70, CETN1,
CETP, CFAP74, CHRD, CHRNA2, CHRNB1, CKS1B, CLASRP, CLTA, COPB2, CPN1, CREBZF, CRYGC, CS, CTDNEP1, CUL3, DAZAP2, DCAF15, DDX46, DGCR11, DHFR, DHRS12, DLD, DNM1L, DNPEP, DOLK,
DSCC1, DUS4L, DUSP13B, DYRK2, EGLN1, ELOVL6, EPB41L2, EVC, FAM110D, FAM193B, FEV, FLT3LG, FOXB1, GAPDH, GCFC2, GHR, GIGYF2, GJA3, GLE1, GLOD4, GLRX3, GNAS, GOT2, GP2, GPR107,
GRID2, GSN-AS1, GSTM1, GSTM2, GTF2F1, GUSBP11, GYS1, HCFC1, HMCES, HMGB1, HMMR, HOXA4, HOXB7, HOXC5, HOXD1, HSD17B11, HSPA14, HTR6, HTR7P1, IARS2, ICMT, IFT20, IGLV6-57, IMPDH1, INS,
INTS5, JAKMIP2, KCMF1, KCNA2, KDELR2, KIAA0485, KIF18A, KIF2C, KIT, KLHDC2, KLHL22, KRT36, KYAT1, LARGE1, LBR, LDHB, LILRA1, LILRA5, LIMK1, LINC00474, LOC80054, LPGAT1, LRRC20, LYZL6, MAN1A2,
MAP6D1, MAPK8, MILR1, MKLN1, MLX, MMP2, MMP27, MOS, MPP2, MRPL48, MRPL49, MTMR12, MTX2, MYCBP, MYF6, NADK, NCAPD2, NCAPD3, NCAPH, NDUFS1, NFKB2, NIPAL2, NIPSNAP1, NPAT, NSMCE4A,
NUP214, NUP88, OPRL1, P2RY2, PACC1, PARP1, PARVA, PGRMC1, PHF2, PHF8, PHTF2, PITX1, PIWIL2, PKMYT1, PLA2G3, PLD1, PLEKHH3, PMF1, POLM, PRKCA, PRORP, PRUNE1, PSME1, PSME2, PSME3IP1,
PTPA, PXN, RAB7A, RAC2, RAD51, RAD54L, RASA3, RBL2, RBM8A, RCC1L, RERE, RFC2, RHBDF2, RHOV, RMND5B, RPA1, RPL32, RPL3L, RPL41, RPL7A, RPLP1, RPS12, RPS13, RPS15A, RPS23,
RPS3A, RPS4Y1, RRM2, RWDD2B, RXRA, SAP130, SAR1A, SCCPDH, SCN5A, SETD3, SHMT1, SHOC2, SHPK, SLC11A2, SLC19A3, SLC25A40, SLC2A4RG, SLC35D2, SLC37A4, SLIT1, SLITRK5, SMIM2, SNX4, SOX14, SOX2,
SP1, SPTA1, SQSTM1, SS18L2, STAG1, STAP2, STAU2, STK11, STK25, STK38, SUZ12, TATDN2, TCF3, TCF7L1, TCL6, TEX13A, THAP11, THOC5, THSD4, TIAL1, TIMELESS, TIMM9, TLR3, TLR6, TMCO1,
TMEM109, TMPRSS15, TOP2A, TRIM14, TRIM17, TRIO, TRPC7, TRPM2, TSPAN6, UBAP2L, UBE2L6, UCP3, USP21, USP49, VIM, WDR62, WWOX, ZNF208, ZNF253, ZNF277, ZNF324B, ZNF467, ZNF507, ZNF710, ZNF85
